# BTBD2

Organism: Homo sapiens
Source: CM4AI KOLF21J CRISPRi Gene Perturbation Atlas, Harmonizome

Up-regulated genes (215):
ACP7, ACTL8, ACVR1B, ADAM18, ADAT3, ADGRE3, ADIRF, AKR1B15, ALG10B, ALOXE3, ANGPT4, ANXA8, APBB1IP, APOC2, APOH, AQP10, AQP8, ASB17, ASB9, ASCL3, ASIC4, ATF6B, AXDND1, B3GAT1, BAALC,
BPIFC, C2orf80, C8orf76, C9orf43, CACNG3, CALCA, CALHM1, CARD6, CARNS1, CCDC116, CCDC154, CD247, CD68, CDH5, CENPF, CENPW, CER1, CFAP144, CFHR3, CHRNA6, CLDN14, CLDN2, CPLANE2, CPLX3, CPO,
CST11, CTRB1, CYP27B1, DEFB108B, DERPC, DLK2, DMTN, DNAJB8, DRD2, DRG2, DUXA, EFCC1, EFS, ELOA2, EPHB3, ERVV-2, FAM228A, FETUB, FHIP2B, FLNA, FOSB, FOXI1, G2E3, GAB2, GALNT5,
GATA3, GATA4, GBA3, GET4, GNA15, GP1BA, GP1BB, GPR75, GRK1, GSTA2, H3C13, HBA2, HGD, HIC1, HPCAL4, HSH2D, HTR3C, IFI44L, IFIT2, IGFL2, IGFL3, IGSF22, IHH, IL6, IRX1,
IRX6, KCNB1, KIF4B, KIFC2, KLK3, LAMB4, LHFPL7, LMOD3, MAGEB17, MAGEB3, MAP3K7CL, MCHR2, MEIOSIN, MEPE, MFAP3L, MOV10L1, MROH9, MT3, MUC5B, MYBPC1, MYH7, MYO18B, MYT1, NAPSA, NFAM1,
NLRP1, NLRP10, NPEPPS, NPIPB8, NXPE4, NYAP2, OC90, OR6F1, P2RX1, PATE3, PCDHA6, PCDHB14, PCDHGB4, PDCD6IP, PDZD9, PECR, PGLYRP2, PHOSPHO1, PIWIL3, PKD1L1, PLEKHG7, PNMA5, POLG2, POTEI, POU3F2,
PRB2, PRELID2, PRRT2, PTH2R, QRFP, RAD51AP2, RAX, RGS21, RHOT2, ROPN1L, RSRC1, S100A3, S100Z, SACK1D, SCG2, SCPPPQ1, SDR9C7, SERPINB7, SERTM2, SLC10A5, SLC22A6, SLC30A2, SLC38A3, SLC38A8, SLC4A8,
SLC7A9, SMIM15, SMIM43, SPDYE11, SPMIP11, SPNS3, SSTR1, SSX5, ST6GALNAC1, SUN3, TAS2R13, TAX1BP1, TBC1D10C, TBC1D3B, TBXT, TCF19, TCF23, TESPA1, TEX38, THPO, TMEM275, TNFRSF6B, TOP2A, TPRA1, TRIM69,
TRIM74, TTC24, TWIST1, UBE2S, UNC13C, UNC45B, VAT1, WDR81, WDR87, WEE2, XPOT, ZFP64, ZNF134, ZNF320, ZZZ3
